Organism: Homo sapiens
Source: Harmonizome dataset NIBR DRUG-seq U2OS MoA Box Gene Expression Profiles
Set type: drug perturbation
Association: gene-drug perturbation associations by differential expression of gene following drug perturbation
Measurement: gene expression by RNA-seq

Increased expression (4):
- ARF6 (ARF GTPase 6)
- HSPA2 (heat shock protein family A (Hsp70) member 2)
- KLHDC7B (kelch domain containing 7B)
- RPS15A (ribosomal protein S15a)

Decreased expression (1):
RELA

Set: AF-23-HJ84_0.01uM
Dose=0.01uM, 2-(1-(4-Amino-3,5-diethoxybenzyl)piperidin-4-ylamino)benzo[d]oxazole-5-sulfonamide, Somatostatin SRIF1B (sst5) Antagonists targeting SSTR5 (Novartis, 11848679)
Link: https://pubchem.ncbi.nlm.nih.gov/compound/11848679
